CPC007 VCAP 24H-ncgc00188740-01-10.0
Homo sapiens, Enrichr library LINCS L1000 Chem Pert

Set type: genes differentially expressed after treatment with a drug or compound
Resource: https://clue.io/

Up-regulated or higher (106):
BHLHE40, C11orf71, SLC3A2, REEP4, SNCA, DSG2, STX1A, RGS5, ERG, JMJD7, TRIM13, GNB5, MNAT1, BTBD2, ARHGAP35, CLEC11A, CDC14A, MAIP1, C1orf35, RSU1, PTGDR, CSF2RA, SIKE1, DIPK2B, PRCP,
NPEPL1, CAPN1, FBXO9, ADCY2, CLDN15, ARIH1, CCDC59, ACTB, DNAJC6, NOTCH1, AKT1, HOMER2, LILRB3, EGOT, RPA1, POLE2, PAX8, HEMK1, PKLR, BCAT2, ADH5, GRID2, MARS1, RREB1, AOX1,
APOE, CBLL1, ACAT2, H4C3, KCNH6, XK, ACO2, SOX11, ATP8A1, BET1, FAM53C, PPARG, ANP32A, DPT, IQGAP1, BCKDK, RRP8, APPBP2, ATAD2, FBXW10B, SKIC2, CPN2, JUN, CD53, FBXO11,
AGXT, OXA1L, LSM14A, BMP10, PLXNA1, APBA1, SORBS3, PKP3, PTK2B, MYLK, SLC14A2, CHRNA9, PLXDC1, CD55, NOX4, ST8SIA3, CSHL1, CASP10, FNDC4, PTPN22, CEP72, COPZ2, GLP2R, GULP1, RPL18,
CDKN2D, RBM15B, B9D2, GRM5, CERS4, CHRDL1

Down-regulated or lower (34):
RRP1B, ASGR1, TUBB6, CALML5, ADAP1, ARHGAP19, HMBS, DHRS2, NR4A2, KCNK15, SNHG20, FRMPD4, CYP1A1, ACOT7, CDS2, ETV1, ZSCAN18, MBNL2, FLJ11292, APOE, PRR16, CDC16, MYBL2, PTK2B, NOLC1,
CENPC, PTMA, DUSP26, EFCAB14, PSMB10, LGR4, CDK10, ECEL1, CLINT1
